# CPC013 A549 6H-hy-50877-10.0

Organism: Homo sapiens
Source: Enrichr library LINCS L1000 Chem Pert
Set type: genes differentially expressed after treatment with a drug or compound
Resource: https://clue.io/

Up-regulated or higher (86):
- TSPOAP1 (TSPO associated protein 1)
- CCL19 (C-C motif chemokine ligand 19)
- NOLC1 (nucleolar and coiled-body phosphoprotein 1)
- CCR3 (C-C motif chemokine receptor 3)
- APOC1 (apolipoprotein C1)
- TCEA2 (transcription elongation factor A2)
- NMT1 (N-myristoyltransferase 1)
- ASB4 (ankyrin repeat and SOCS box containing 4)
- CRNN (cornulin)
- HSP90AA1 (heat shock protein 90 alpha family class A member 1)
- CASKIN2 (CASK interacting protein 2)
- AIM2 (absent in melanoma 2)
- C14orf93 (chromosome 14 open reading frame 93)
- PMP22 (peripheral myelin protein 22)
- FRS2 (fibroblast growth factor receptor substrate 2)
- CHD3 (chromodomain helicase DNA binding protein 3)
- CDV3 (CDV3 homolog)
- ARL3 (ARF like GTPase 3)
- DENR (density regulated re-initiation and release factor)
- HNRNPH2 (heterogeneous nuclear ribonucleoprotein H2)
- DTNB (dystrobrevin beta)
- ACO2 (aconitase 2)
- DSG2 (desmoglein 2)
- MAP7D3 (MAP7 domain containing 3)
- EPS8 (EGFR pathway substrate 8, signaling adaptor)
- GNG11 (G protein subunit gamma 11)
- KIAA0753 (KIAA0753)
- GAP43 (growth associated protein 43)
- CDH2 (cadherin 2)
- ETAA1 (ETAA1 activator of ATR kinase)
- BEST2 (bestrophin 2)
- CCL5 (C-C motif chemokine ligand 5)
- GYS1 (glycogen synthase 1)
- NUBP2 (NUBP iron-sulfur cluster assembly factor 2, cytosolic)
- C5 (complement C5)
- KDELR2 (KDEL endoplasmic reticulum protein retention receptor 2)
- CDK10 (cyclin dependent kinase 10)
- RC3H2 (ring finger and CCCH-type domains 2)
- FGFR3 (fibroblast growth factor receptor 3)
- ELAVL4 (ELAV like RNA binding protein 4)
- SGF29 (SAGA complex associated factor 29)
- BLOC1S1 (biogenesis of lysosomal organelles complex 1 subunit 1)
- ESYT1 (extended synaptotagmin 1)
- DEXI (Dexi homolog)
- ASMT (acetylserotonin O-methyltransferase)
- CLASP2 (cytoplasmic linker associated protein 2)
- NOTCH1 (notch receptor 1)
- AMZ2 (archaelysin family metallopeptidase 2)
- ELP4 (elongator acetyltransferase complex subunit 4)
- PTK2B (protein tyrosine kinase 2 beta)
- HESX1 (HESX homeobox 1)
- H4C4 (H4 clustered histone 4)
- CRYGA (crystallin gamma A)
- NPBWR2 (neuropeptides B and W receptor 2)
- PLSCR1 (phospholipid scramblase 1)
- NT5DC2 (5'-nucleotidase domain containing 2)
- CEP57 (centrosomal protein 57)
- EIF1AX (eukaryotic translation initiation factor 1A X-linked)
- ESRRA (estrogen related receptor alpha)
- PRKAR1B (protein kinase cAMP-dependent type I regulatory subunit beta)
- CAPNS1 (calpain small subunit 1)
- GATA3 (GATA binding protein 3)
- FLT1 (fms related receptor tyrosine kinase 1)
- CR2 (complement C3d receptor 2)
- B4GALT3 (beta-1,4-galactosyltransferase 3)
- DLGAP4 (DLG associated protein 4)
- CD84 (CD84 molecule)
- GTF2E2 (general transcription factor IIE subunit 2)
- ECEL1 (endothelin converting enzyme like 1)
- ANKRD36BP2 (ankyrin repeat domain 36B pseudogene 2)
- EHD1 (EH domain containing 1)
- GPAA1 (glycosylphosphatidylinositol anchor attachment 1)
- ADGRB1 (adhesion G protein-coupled receptor B1)
- AP3S2 (adaptor related protein complex 3 subunit sigma 2)
- CCL18 (C-C motif chemokine ligand 18)
- ERAP1 (endoplasmic reticulum aminopeptidase 1)
- DNAH3 (dynein axonemal heavy chain 3)
- CENPM (centromere protein M)
- AGRN (agrin)
- AAGAB (alpha and gamma adaptin binding protein)
- BABAM2 (BRISC and BRCA1 A complex member 2)
- CREBBP (CREB binding lysine acetyltransferase)
- AKT3 (AKT serine/threonine kinase 3)
- CRYGC (crystallin gamma C)
- BAHD1 (bromo adjacent homology domain containing 1)
- TIMELESS (timeless circadian regulator)

Down-regulated or lower (91):
ZNHIT2, ITGB6, NRXN3, KAT8, RREB1, PKLR, ECPAS, BRD3OS, TMEM161A, KLK13, KCNK7, ATF1, ITM2B, MPP3, FAM153A, COCH, REEP4, DDX27, TM4SF1, CALY, RPL18, TCF3, GPX3, FPGS, NPM3,
ANAPC5, SYNRG, LMX1B, SMAD3, AQP1, NOX4, CD47, WNT7A, IMPDH1, NPTN, IER3IP1, CTTN, ZNF783, HUNK, NRF1, PPIA, NPM1, EDA2R, HLA-DRA, CDC42, ITGB5, ZSCAN12, WSB2, CUL9, BMAL1,
PPFIBP2, ARHGAP33, IQSEC3, ATP8B2, KDM4A, ITGA4, KLHL26, CD164, FAM149B1, TCFL5, TCF12, CXCL2, NRXN2, ASCC3, BCR, NPEPL1, PNLIPRP2, APMAP, CALU, DPY19L2P2, EN1, PTPRC, PSMD10, HSPG2, CASP1,
HNRNPH3, SHTN1, IREB2, KNOP1, SULT1E1, ANO10, HBB, GAPDH, ANXA2P1, BCAR3, DTX2, RRAGA, IGF2BP2, BTD, ARHGAP35, NPY
